Organism: Homo sapiens
Source: Harmonizome dataset LINCS L1000 CMAP Chemical Perturbation Consensus Signatures
Set type: small molecule perturbation
Association: gene-small molecule associations by differential expression of gene following small molecule perturbation
Measurement: gene expression by L1000 assay

Increased expression (3):
- CASP10 (caspase 10)
- ALDH1A1 (aldehyde dehydrogenase 1 family member A1)
- MAPKBP1 (mitogen-activated protein kinase binding protein 1)

Decreased expression (11):
GAPDH, PGAM1, CADPS, KIAA1549L, NUP85, GDAP1, POLR1F, NFATC3, H3-3B, TBX2, YWHAZ

Gene list: BRD-K73601942
